Digoxin-11 mg/kg in Corn Oil-Rat-Liver-5d
Rattus norvegicus, Enrichr library DrugMatrix

Set type: genes differentially expressed in rat or human cells and tissues after a compound
Resource: https://ntp.niehs.nih.gov/drugmatrix/

Up-regulated or higher (263):
Abca8a, Abcb11, Abcb6, Abhd14b, Acaa2, Acadvl, Ace, Acly, Acsl4, Acsm2, Agxt2, Alb, Alcam, Anapc11, Ang, Aox1, Apoa2, Apoa5, Apoc1, Apoe, Apoo, Arf5, Arg1, As3mt, Asgr2,
Aspg, Tat, Atp1b1, Atp5f1a, Atp5f1d, Atp5mc1, Azgp1, Baat, Banf1, Bola1, Bri3, Bsg, Btf3, Btg2, C18h18orf32, Cd302, Cd74, Cdo1, Celsr2, Cfi, Chac1, Churc1, Cib1, Clk4, Cmbl,
Cmc1, Comt, Cox14, Cox7a2l, Cox7b, Cstb, Cxhxorf38, Cyb5a, Cycs, Cyp17a1, Cyp2a2, Cyp2c22, Cyp2c6, Cyp4f6, Dcxr, Decr1, Depp1, Dgcr6, Uox, Eif2s1, Eif2s2, Eif4a1, Emc3, Erlin1, F10,
Fahd2a, Farsb, Fasn, Fbp1, Fmc1, Fmo5, Ftcd, G0s2, G6pc1, Gadd45gip1, Gc, Gcgr, Gchfr, Gclc, Gemin6, Glyatl2, Gnmt, Grhpr, Grpel1, Gsta3, Guk1, Haao, Hacl1, Hadh, Hcfc1r1,
Hebp1, Higd2a, Hpn, Hprt1, Hspa8, Hspb8, Hspe1, Ifrd1, Itih3, Itih4, Jun, Kgd4, Khk, Klf15, Klkb1, Kmt2b, Lamtor1, Lamtor2, Lcat, LOC679725, Lsr, Luc7l2, Macrod1, Mag, Masp2,
Mat1a, Mbl1, Mcee, Mcrip2, Mfsd2a, Mgat4b, Mpc1, Mrpl15, Mrpl16, Mrpl41, Mrpl53, Mrps23, Mrps25, Msrb1, Mtrf1l, Naxd, Ndufa5, Ndufb7, Ndufb8, Ndufs2, Ndufs7, Ndufv2, Nipsnap1, Nit2, Nme3,
Nptxr, Nr0b2, Nr1h4, Nrbp2, Ntmt1, Nudt4, Nupr1, Orm1, Pbld1, Pck1, Pdia5, Pdk1, Pemt, Pfdn1, Pfdn5, Pitpnb, Pklr, Pc, Pold4, Polg2, Polr2c, Pon1, Pop5, Ppa1, Ppp1ca,
Ppp1cb, Prdx4, Prelid1, Prkd3, Proc, Prodh1, Psmb10, Psmb3, Psmd13, Psme1, Psph, Puf60, Rab11a, Rab17, Rbis, Rbks, Rcl1, Retsat, Rnf139, Rnls, Rpl10, Rpl12, Rpl23, Rpl39, Rps10,
Samm50, Sar1b, Sds, Selenbp1, Selenof, Serf2, Serpina10, Serpina11, Serpina3m, Serpina3n, Sft2d1, Sik1, Slc10a1, Slc19a2, Slc22a1, Slc25a25, Slc2a2, Slc37a4, Slc38a2, Slc66a2, Slc6a13, Sparc, Spp2, Srd5a1, St3gal6,
Stap2, Stard10, Stbd1, Sult1e1, Sult2a1, Taldo1, Tarbp2, Tars1, Tbca, Timm10, Timm13, Timm21, Tmem176a, Tmem205, Tmem223, Tmem256, Tmpo, Tnf, Tor1a, Tpd52l2, Tpt1, Trap1, Trappc6a, Tsku, Tst,
Ube2v2, Ubxn6, UGT1A6, Ugt2b15, Uqcc2, Use1, Usp3, Uxt, Vkorc1, Vps29, Yipf1, Yrdc, Zfp36l1

Down-regulated or lower (337):
Mrpl17, Stac3, Mpst, Hsd17b6, Vtn, Map2k5, Apcs, Rack1, Cd36, Snw1, Pgk1, Mif, Lamp1, Serpind1, Nt5e, Faap24, Csrp1, Psma1, Osbpl9, Enpp2, Acp2, Ddx6, Sqor, Slc39a4, Glul,
Maob, Cp, Ndufaf8, Hnrnpa1, Ugp2, Stt3b, Cops9, S100a9, Ssr3, Phlda3, Psmd4, Sod1, Alas2, Scarb1, Slc25a10, Ldhd, Mgat3, Mlycd, Acox2, Fmo1, Rps6, Cbs, Snx5, Tmcc2, Nfib,
Tspan31, Mxd4, Tnfrsf9, Cyp51, Coq3, Fbxw5, Plpp3, Tmed7, Glod5, Lypla1, Napa, Popdc2, Notch2, Papss2, Hp, Tmbim6, Ccl6, Sptbn1, Ldhal1, Ibsp, Tollip, Rpsa, Smpd1, Psmg1, Stmn1,
Pts, Atp5mc2, Calm2, Ca3, Pcbp1, Acads, Apoa1, Acaa1b, Selenop, Nsdhl, Osgin1, Snrpel1, Cxcl12, Tmed9, Rps11, Ddc, Lgals3bp, Pecr, Kynu, Timm23, Ghdc, Pigr, Cdc50a, Urod, Swi5,
Dstn, Tcp1, Gjb1, Rpl32, Eef2, Magt1, Xpo7, Hao2, C9, Prg2, Dek, Gadd45a, Zc3h15-ps3, Eef1b2, Cebpa, Yipf5, Ldha, Rnase4, Aldh6a1, Psma4, Psmd2, Fabp7, C10h5orf15, Serping1, Hrg,
Pgrmc2, Sec22b, Cdc42, Slc39a8, Alad, C4bpb, Msmo1, Slc25a30, Hsbp1, Cpa1, RGD1564906, Acsl1, Fgb, Rpl6, Tmem14c, Lamp2, Cd1d1, Ppcs, Pdia3, Cyp1a2, Akr1c14, Cyp2c11, Mtarc2, Psmc1, Dnajc9,
SULT1C1, Txn1, Gstm1, Spcs3, Isca2, Mrfap1, Atp2b1, Nipsnap3a, Atp5f1c, C1qb, Gstt3, Gk, Srsf11, Abcc2, Tacr1, Aldh3a2, Peli1, Asic3, Tmed2, C17h6orf62-ps1, Tprg1l, LOC120101643, Secisbp2l, Akr7a3, Ddx24,
Pgrmc1, Myh9, Adss2, Csad, Vps51, Hmgcs1, Ces1c, Insig2, Pon2, Cpn1, Cxcl1, Slpi, Smpdl3a, Serp1, Ehhadh, Acsl3, Hmga2, Nrep, Ctsc, Tmem97, Pgam1, Mtarc1, Stat3, Psma5, Acadl,
Ankrd13c, Rbp1, Nlgn2, Rps8, Cisd1, Hibadh, Clu, Mgst1, Fads1, Sert1, Pnp, Bckdhb, Slc25a20, RGD1565157, Dnpep, Sc5d, Adtrp, Dgat2, Ndufa3, Avpr1a, Ethe1, C1qc, RGD1309362, Smad5, Tubb4b,
Hmgb2, Urah, Dynll2, Copa, Dpys, Atp5mc3, Tsc22d1, C13h1orf115, C2, Tubb5, Hnrnpm, Pabir1, Clec4f, Tmed10, Fcna, Mterf4, Dhrs3, Lrp6, Canx, Prph, Pgap6, Adora3, Eci3, Psma6, Kdelr1,
Dhtkd1, Fetub, Pdia4, P4hb, Tm4sf4, Pah, Abhd2, Uqcrh, Rpl10a, Dnajc3, Hsd17b2, Hspa5, Babam2, Oas1k, Rad23b, Cdip1, Sult1a1, LOC302085, Aif1, Otc, Erp29, Rdh16, Akr1d1, Crot, Hal,
Acadm, Rps19, Ebp, Irf2bpl, Os9, Gbe1, Wbp1l, Mdh2, Mpp1, Dio1, Pttg1ip, Rnf10, Plac8, Adh1c, Ccdc47, Cisd3, Cib2, Pex13, Cela1, Cyp2e1, Slco1a1, Ssr2, Pyroxd2, Atp5po, CES5,
Rab5if, Macroh2a1, Klf9, Gsta2, Cyp3a18, Cxxc5, Cth, Adipor2, Prodh2, Lman1, Tent2, Crem, Ei24, Inhbe, Golga7, Atp5pb, Prdx2, Sec11c, Phb2, Myd88, Adi1, C3, Reep6, Vdac3, Sdf2l1,
Sigmar1, Ybx3, Sypl1, Nit1, Rbm8a, Rarres2, Acox1, Tgoln2, Ephx1, Hmgn1, C5l1, Nr1h3
